Organism: Homo sapiens
Source: Harmonizome dataset LINCS L1000 CMAP Chemical Perturbation Consensus Signatures
Set type: small molecule perturbation
Association: gene-small molecule associations by differential expression of gene following small molecule perturbation
Measurement: gene expression by L1000 assay

Increased expression (13):
- HMOX1 (heme oxygenase 1)
- FOSL1 (FOS like 1, AP-1 transcription factor subunit)
- HSPA1A (heat shock protein family A (Hsp70) member 1A)
- SLC7A11 (solute carrier family 7 member 11)
- PMAIP1 (phorbol-12-myristate-13-acetate-induced protein 1)
- HSPA6 (heat shock protein family A (Hsp70) member 6)
- TXNRD1 (thioredoxin reductase 1)
- JUN (Jun proto-oncogene, AP-1 transcription factor subunit)
- GPATCH2L (G-patch domain containing 2 like)
- ITCH (itchy E3 ubiquitin protein ligase)
- CDKN1A (cyclin dependent kinase inhibitor 1A)
- PPP1R15A (protein phosphatase 1 regulatory subunit 15A)
- KANSL1L (KAT8 regulatory NSL complex subunit 1 like)

Gene set: EMF-sumo1-39
